Organism: Homo sapiens
Source: Enrichr library LINCS L1000 Chem Pert
Set type: genes differentially expressed after treatment with a drug or compound
Resource: https://clue.io/

Up-regulated or higher (82):
DKFZP434A062, ITIH3, DMAC2, INHBE, POU3F2, CPOX, GNAQ, ATF5, TAF9B, KCTD13, NFIB, GABBR2, CA14, DNASE1L3, DLEC1, AHCYL2, NPM1, F7, AQP4, RIPOR1, NPY, CPNE6, FBXO24, KNOP1, C11orf71,
ASAP3, COPS8, ALDH7A1, GPX3, HBS1L, EPB41L1, ANKRA2, RAB31, HCG4, SLC27A3, PAGR1, EPHA3, CAPN9, ARID1A, ARHGAP33, RFPL2, MAP3K4, PRPF18, COPS7B, ISOC1, PATJ, COCH, GALR2, BIRC2, UCP3,
AURKA, CBFA2T2, PTPRC, ZNF821, CCDC144A, CCNA1, FCGR2C, MARS1, AKR1A1, IL22RA1, HBB, ATXN2L, NPC1, ANXA7, AVP, ARL4C, APBB2, CCDC59, BBS9, IL27RA, HFE, XK, GTF2H3, ALG12, TAF1D,
NEU2, FERMT2, AGL, BAX, GHR, BABAM2, CHIT1

Down-regulated or lower (79):
ABHD2, ACTL7A, ADGRB1, AHNAK, AKR1C1, ALX3, ARID4B, ARPC2, ASGR1, ATP6V1E1, ATXN1, BAHD1, BBIP1, BIN1, CCL18, CCL5, CDHR1, CFLAR, CTNND1, CUL9, DAG1, DDX3X, DEGS1, DMAC2L, DNAH17,
DNAI2, DNAJC4, DNASE1L1, DOCK9, DPF2, DSP, DYNC1LI2, EFCAB14, EHMT1, EIF4A1, ELK4, EMC7, ERLIN1, EYA2, FERMT2, GFPT1, GMDS, GPAA1, GPR137, HLF, HMBS, HNRNPH2, HOXA11, HTR2C, HTR3A,
IDE, IL16, LINC01565, MYO1F, NIPSNAP1, OR10J1, OR2W1, OXA1L, PC, PIP4K2C, PKLR, PPP2R3C, REEP4, RFC2, RFX5, RREB1, SGF29, SH3BP5, SHB, SMNDC1, SMYD3, SOX11, TMEM258, TRMT5, TUBB6,
UBE2L6, UBE3C, WNT7A, WSB2

Set: CPC006 SNUC4 6H-hdac6 inhibitor isox-10.0
